Gene set: CPC002 HCC515 24H-geldanamycin-10.0
Species: Homo sapiens
Database: Enrichr library LINCS L1000 Chem Pert
Set type: genes differentially expressed after treatment with a drug or compound
Resource: https://clue.io/

Up-regulated or higher (90):
PHGDH, INF2, IGHM, INVS, ABCA1, ACKR4, BSPRY, GLRX, CD40, CLCN7, MOG, ITCH, FAM184A, PRKAG2, PKP3, ESR1, DUSP2, ZW10, CNDP2, EI24, GRWD1, DRD1, LSM14A, NFATC3, ATP2A2,
EML3, CFLAR, GNA15, IL17RC, BAZ2A, CCDC25, RASGRF1, P2RY13, ARID4B, LMF2, ACHE, AMT, NAXD, VPS26C, AMOT, CUL5, FERMT2, HBB, HRH1, ZNF586, DTL, CFTR, AURKA, SIRT3, BCL11A,
HSPH1, NOL3, MNAT1, CDC42, MAU2, DNAH3, ACBD3, CFH, KARS1, EIF1AX, CNTN1, GAPDH, RNF34, AP2S1, NREP, CBLL1, CHCHD7, AMZ2, HAX1, IFT81, GGCX, DDX19A, PMAIP1, AKR7A2, C11orf71,
PRCP, MARS1, IL16, DBI, LMO4, PTK2B, UBE2L6, ZC3H7B, GPER1, STIMATE, HADH, IDH2, FAM13B, CRB1, DUSP13B

Down-regulated or lower (156):
ABCC5, ABHD2, ACSBG1, ACTG1, ADAMTS9, ADGRA2, ADGRE3, AEBP1, ALOX12, ALOX12B, AMH, ANKRD12, ANO10, AOC2, AP1M2, AP1S1, APOA1, APOE, APP, ARAP3, ARHGAP26, ARL1, ARPC2, ASAP1-IT1, ASNS,
ASTN1, ATOX1, ATP6V0A1, ATP6V1D, BCL6, BHLHE40, BICD1, BICD2, BTN2A2, C7, CA4, CACNA1A, CACNG4, CACNG5, CACTIN, CAD, CAPG, CARMIL1, CASK, CD36, CD3E, CDC16, CDC27, CDC40, CDC42EP3,
CDC42EP4, CDK8, CFLAR, CHD7, CHPF2, CHRNA4, CIAO3, CIZ1, CLTC, CNOT4, COMMD8, COX5B, CPNE6, CYBB, CYP51A1, DAG1, DAPK3, DDX31, DKK3, DOC2B, DOCK6, DPAGT1, DPYSL4, EED, EIF2B3,
EIF4EBP1, ENDOU, ESYT1, F11R, F3, FAM149B1, FAM50A, FGFR1, FOLH1, FOXC2, FPR2, GABRG2, GAS7, GATA1, GFRA3, GINS3, GNL3L, GPR22, GPX1, GPX7, GRK6, GRM8, GSAP, GTF2E2, GUCY1A2,
H2AC4, H2AC6, H2AC8, HEBP1, HEMK1, HOMER2, HPCA, HUWE1, IKBKE, IL1B, IMPG1, KCNJ12, KCNK15, KCNN4, KIF14, KIR2DS5, LHX2, MGRN1, NFKBIA, NPR1, NR1H2, NR4A3, NUBP2, OCEL1, OR1D2,
PIP4K2A, PLEKHH3, PLXNA1, PPP2R5D, PPP6R1, PPWD1, PROS1, PSMB1, PSMG1, PTPN21, PTPRC, PVR, PXN, RAB27A, RAB2A, RAB31, SACK1E, SH3BP5, SHLD2, SMC4, TALDO1, TANC2, TGFBR2, TNFRSF25, TPI1,
TRAM2, UGDH, UTP25, XBP1, ZNF839, ZNF93
